isoflupredone-1873
Homo sapiens, Harmonizome dataset CMAP Signatures of Differentially Expressed Genes for Small Molecules

Set type: small molecule perturbation
Association: gene-small molecule associations by differential expression of gene following small molecule perturbation
Measurement: gene expression by microarray

Increased expression (99):
ABHD6 ACSL1 ADAP1 ADORA3 ANO10 APBB1IP AREG ARL4C ATG2B B3GAT3 BAZ1B BIN1 CACYBP CCL20 CD163 CDADC1 CDR2L CEBPD CFP CLTCL1 CNOT3 CPD CPM CRIP1 CSF2RA
CSGALNACT1 CXCR4 DAXX DEAF1 DNAJB12 DUSP1 ELOVL6 ERN2 FAM13A FAM89B FGR FKBP5 FLT3 FOXN2 FPR1 GLS GLUL HCFC1R1 IKZF1 IL13RA1 IL1R2 IL27RA IRAK3 KANK1 KCTD20
KLF13 KLF9 LOC202181 MAPK14 MAST2 MDFIC MMP19 MST1 MT1HL1 MTARC1 MYO1B NCF1C NFKBIA NFKBIB OLAH PAFAH1B1 PDE4D PER1 PIK3IP1 PSTPIP2 RECK RHBDF2 RHOB RHOH SAMSN1
SAP30 SAT1 SDC2 SECISBP2L SELENOW SH3BP2 SH3TC1 SLC25A37 SMARCA2 TET3 THBS1 TLE1 TLR2 TMEM39A TMOD1 TMT1A TPST1 TRAF6 TSC22D3 UTRN WDTC1 ZBTB16 ZFP36L2 ZNF76

Decreased expression (97):
ACP3, ADAP2, ANKRD40, ANXA3, ASAP1-IT1, BPNT2, CCL2, CCZ1B, CD82, CDIP1, CHMP1A, CHST2, CPNE7, CSF2RB, DBF4B, DNAJC3, DYM, DYNC2H1, EMSY, ENPP2, ENTPD7, ERO1B, FAAP100, FBRS, FCGR1A,
FCHO1, FILIP1L, GNL3LP1, GPR18, GPR65, H2BC10, IFI30, IFI6, IFT81, IL1B, KDM8, KLK5, LGR4, LINC00260, LPAR4, MICALL2, MLC1, MON1B, MRPL52, MYL12B, NR4A2, OLR1, PELP1, PGM3, PHKG2,
PLPP1, PNOC, PODXL2, PRR14L, PRR7, QPCT, RAB17, RANGRF, RCN1, RETN, RFXAP, RGS13, RHBDF1, RNF126P1, RPGR, RUSC2, SENP7, SHPK, SKIC2, SLC39A7, SLC44A1, SNHG20, SNX15, STK16, TAF15,
TCTN1, TFAP4, TIMP2, TMBIM1, TMEM158, TNFRSF12A, TRAF1, TRPV2, TSPAN32, UBOX5, UNC119, UPB1, USP19, WARS2, WT1-AS, XPNPEP3, ZNF197, ZNF428, ZNF528, ZNF574, ZNF768, ZNF862
